Organism: Homo sapiens
Source: Enrichr library LINCS L1000 Chem Pert
Set type: genes differentially expressed after treatment with a drug or compound
Resource: https://clue.io/

Up-regulated or higher (66):
ADRB2, ARID5B, ATF3, AUTS2, BAG3, BAMBI, BHLHE40, CCND2, CD24, CDC20, COL14A1, CYP1A1, DSP, DUSP1, EDN1, EGR1, EGR2, ELF1, ELF3, FZD7, GADD45A, GADD45B, GATA2, GATA6, HES1,
HSPB8, ID2, ID3, JAG1, JUN, KAT6B, KLF10, KLF2, KLF4, KLF6, KRT14, LTF, LXN, MAFF, MARCKSL1, MMP9, NFIL3, NR4A2, PDLIM4, PKP2, PLAC8, POSTN, PPP1R15A, SCGB1D2, SCGB2A2,
SERPINF1, SERTAD2, SMAD7, SORL1, SOX4, SOX9, STK26, TGIF1, TIPARP, TJP2, TNC, TUFT1, WEE1, ZFP36L2, ZNF586, ZNF91

Down-regulated or lower (27):
- SLC39A6 (solute carrier family 39 member 6)
- CAV1 (caveolin 1)
- PSPH (phosphoserine phosphatase)
- ANXA10 (annexin A10)
- AQP3 (aquaporin 3 (Gill blood group))
- SCUBE2 (signal peptide, CUB domain and EGF like domain containing 2)
- AGL (amylo-alpha-1,6-glucosidase and 4-alpha-glucanotransferase)
- STC2 (stanniocalcin 2)
- PHKA1 (phosphorylase kinase regulatory subunit alpha 1)
- ABHD2 (abhydrolase domain containing 2, acylglycerol lipase)
- DDIT4 (DNA damage inducible transcript 4)
- DERL1 (derlin 1)
- MRPS16 (mitochondrial ribosomal protein S16)
- CD44 (CD44 molecule (IN blood group))
- SDC1 (syndecan 1)
- SORT1 (sortilin 1)
- SCD (stearoyl-CoA desaturase)
- LPCAT1 (lysophosphatidylcholine acyltransferase 1)
- PSAT1 (phosphoserine aminotransferase 1)
- CHAC1 (ChaC glutathione specific gamma-glutamylcyclotransferase 1)
- CNDP2 (carnosine dipeptidase 2)
- IGFBP5 (insulin like growth factor binding protein 5)
- MOCOS (molybdenum cofactor sulfurase)
- TYRP1 (tyrosinase related protein 1)
- PKIA (cAMP-dependent protein kinase inhibitor alpha)
- PPP1R3C (protein phosphatase 1 regulatory subunit 3C)
- HPGD (15-hydroxyprostaglandin dehydrogenase)

Gene list: LJP006 LNCAP 3H-QL-XII-47-3.33
